CPC019 HCC515 6H-BRD-A00420644-10.0
Homo sapiens, Enrichr library LINCS L1000 Chem Pert

Set type: genes differentially expressed after treatment with a drug or compound
Resource: https://clue.io/

Up-regulated or higher (75):
AAGAB, AASS, ABI2, ADAM22, AGER, AKR1B1, AKT2, ALG12, ANKRA2, ARHGAP28, ARHGAP35, ARHGEF3, ARPC2, ASAP2, ASMTL, ASRGL1, B3GALT4, C5, CCL25, CDC40, CDH3, CDHR1, CEP68, CLU, DDX28,
DNMT1, DPF2, DTL, EDEM3, EN1, ENSA, ERLIN1, FAM234B, FZD7, GLP2R, GMDS, GOLGA2, HLF, IFNW1, IL6ST, INF2, ING1, INTS9, IPO9, KCNMA1, KRT5, LIMCH1, LIN7A, LOC100508797, MIA2,
NCR1, NMT1, NOS3, NR0B1, NRP2, PAIP1, PGAM1, PIGH, PKP3, PPP1R14B, PTK2B, RAP1GAP, RPA2, RPS6KB1, SFRP1, SH3BP5, ST6GAL1, TBC1D1, UBE2C, UBQLN2, UGCG, URI1, WASHC3, YME1L1, ZNF329

Down-regulated or lower (45):
- DYRK1B (dual specificity tyrosine phosphorylation regulated kinase 1B)
- CYP4F3 (cytochrome P450 family 4 subfamily F member 3)
- RAB11FIP2 (RAB11 family interacting protein 2)
- BLK (BLK proto-oncogene, Src family tyrosine kinase)
- BABAM2 (BRISC and BRCA1 A complex member 2)
- RRP1B (ribosomal RNA processing 1B)
- IL17RC (interleukin 17 receptor C)
- CD68 (CD68 molecule)
- COL14A1 (collagen type XIV alpha 1 chain)
- CLTCL1 (clathrin heavy chain like 1)
- LSM14A (LSM14A mRNA processing body assembly factor)
- DHDDS (dehydrodolichyl diphosphate synthase subunit)
- GPR161 (G protein-coupled receptor 161)
- APBB2 (amyloid beta precursor protein binding family B member 2)
- ITPR2 (inositol 1,4,5-trisphosphate receptor type 2)
- ALG8 (ALG8 alpha-1,3-glucosyltransferase)
- PPP2R5B (protein phosphatase 2 regulatory subunit B'beta)
- HAT1 (histone acetyltransferase 1)
- RBFOX1 (RNA binding fox-1 homolog 1)
- HADH (hydroxyacyl-CoA dehydrogenase)
- ACVR2B (activin A receptor type 2B)
- CAPNS1 (calpain small subunit 1)
- SCRN1 (secernin 1)
- AK2 (adenylate kinase 2)
- CUL4A (cullin 4A)
- CD58 (CD58 molecule)
- CASP10 (caspase 10)
- AGL (amylo-alpha-1,6-glucosidase and 4-alpha-glucanotransferase)
- GPR65 (G protein-coupled receptor 65)
- EPHA3 (EPH receptor A3)
- ARHGAP35 (Rho GTPase activating protein 35)
- CALR (calreticulin)
- FCER2 (Fc epsilon receptor II)
- ATXN7L1 (ataxin 7 like 1)
- TSR3 (TSR3 ribosome maturation factor)
- ASAH1 (N-acylsphingosine amidohydrolase 1)
- CAPRIN1 (cell cycle associated protein 1)
- PFKL (phosphofructokinase, liver type)
- ADAT1 (adenosine deaminase tRNA specific 1)
- CNGB1 (cyclic nucleotide gated channel subunit beta 1)
- ABHD2 (abhydrolase domain containing 2, acylglycerol lipase)
- NTRK2 (neurotrophic receptor tyrosine kinase 2)
- ACVRL1 (activin A receptor like type 1)
- C6orf62 (chromosome 6 open reading frame 62)
- CLN5 (CLN5 lysosomal BMP synthase)
